Gene list: GSE57871 8 V 9 VORINOSTAT HUMAN
Species: Homo sapiens
Database: Enrichr library RummaGEO DrugPerturbations 2025
Study: GSE57871
Set type: genes differentially expressed after treatment with a drug or compound
Resource: https://rummageo.com/

Up-regulated or higher (473):
PIERCE1, SEMA3C, BMP8A, TMCO1, KIDINS220, RAB9A, ACHE, CXADR, BLVRA, MBOAT2, SESN3, DCTN3, CYP39A1, CXCR4, AQP3, TMEM139, NME7, TMEM59L, TPM1, OPTN, TMEM59, TMOD2, SEMA3F, SUN1, CDK5,
IL10RB, HCFC2, CEP55, ABTB3, RHOQ, GVQW3, LTA4H, TRAPPC1, DNAJC1, SEPTIN6, AP2A1, FLNB, ABHD17A, CHST11, COL5A3, NDRG4, CCDC80, TXNDC16, COBL, TES, KIAA0513, AMOT, GDI1, CDON, ATP7B,
SNAP29, RSU1, LPCAT2, ARL3, KATNAL1, SLC38A1, LMTK2, SERINC2, LONP2, FLNA, CTNNBIP1, CDC50A, RNF13, CLIC3, GFM2, GRB2, SREBF1, CYSTM1, WNT4, RASL11B, GRAMD1C, SPINK2, BCAS4, TM7SF2, IGF2R,
LAMP2, IFT22, AK7, NRBF2, MAN2B1, SLC25A4, PPM1L, CITED2, MMD, PICALM, TBC1D16, HLA-E, CHORDC1, CPNE4, IFIT1, ZFAND6, SMAP2, SLC25A42, IFT52, ITM2C, SEPHS2, UBE4A, TINAGL1, EFNB2, CDKN2B,
RAB31, PLEKHH2, OS9, CLTCL1, FAT4, CD82, GDF11, CCDC88A, RNF11, DISP2, SSBP2, CD9, GMPR, TIAM2, CYRIA, TSC22D2, ABCA3, GCHFR, FAM220A, MAML3, MICU1, EEPD1, DNM3, CALU, ENPP4,
ST6GALNAC3, PERP, PSD3, SORT1, VMP1, ZMAT5, CRIP2, PRPH2, GPS2, APMAP, GNAI2, HLA-DQB2, RADX, TIMP2, RASA4B, PLCD3, KIFAP3, PARM1, SYT7, RAB11A, KIF21B, CYFIP2, TPM3, TSPAN13, DAD1,
ABAT, CLSTN1, MAP1LC3B, WDR47, PIGN, MEF2C, NCAM1, CORO1C, UBL3, LGMN, ACAP3, NGFR, CXXC1, ABCA5, CPT2, ITPR2, SCG2, GSN, DEPDC7, SYAP1, CHMP1B, DRC10, AP1B1, TMEM86A, LRRC20,
PRAG1, ACTR10, GPR155, OAZ2, TAF7, SLC39A13, GLYAT, MRPL41, ATP6V1A, PITRM1, ATP6V1D, ARHGAP26, CLSTN3, DAAM1, HOMER2, KREMEN1, SP4, NRGN, MAPT, PAPSS1, TMEM107, STXBP1, LAMP3, SLC2A3, PNPLA8,
MAN1A1, MNAT1, RASSF4, MAP1LC3B2, SYBU, STX7, DCPH1, SEC22B, COTL1, SNTA1, ASCC2, GSTT2B, MAPRE3, CNTN1, SSBP3, COMMD3-BMI1, CAP1, NDNF, CCSER2, SLC7A8, CAPNS2, PLCXD2, SPNS2, H2AJ, DYNC1H1,
ANO10, PPP1R12B, NUDT19, NCOA3, ANKRD35, P2RY2, PRADC1, HLTF, DIABLO, CRYM, CCM2L, PDLIM1, SLC25A27, TUBA1A, RAB6B, SYP, SKAP2, HDAC11, METAP1, TMEM63C, RBKS, NXPE3, PABIR2, H1-2, MYO6,
MTURN, ENPP2, STK17A, CEND1, ESAM, ACSL3, BAIAP3, GOLM2, CACNA1G, WIPI1, STC1, SEPTIN4, STK4, MAGT1, ATG4A, OSBPL9, PDZD7, MFGE8, CPM, RAB3B, C1orf116, CCDC126, NPTN, ESPN, VAT1,
FAM222A, GOLGA7B, HMG20B, KRT19, WNT7B, KIF12, TPMT, STX11, LAPTM4A, SHOC2, PINK1, KCTD17, CD47, IGSF3, MYORG, GLIPR2, PPP1R10, ETHE1, NEO1, PI4KA, TENM3, IFT88, MGST3, TEX19, NKD2,
USP33, H1-10, ARG2, GALM, WDR44, STPG1, MALSU1, FAM89B, MGAT4A, GCA, CATSPERQ, PRAF2, LIFR, PRKCA, SGTB, RELL2, TBC1D7, XPR1, SAMHD1, C3orf18, SLC30A9, MLF1, AGTPBP1, TPPP, CTIF,
SLC25A23, ALDH4A1, DHRS2, UNC5B, KBTBD7, PRIM2, FYN, PRDX1, VKORC1, PAIP2B, RNF182, PURB, HLA-A, VWA5A, CLU, RALGPS1, VPS39, KDM1B, ASMTL, CLBA1, WDR31, NATD1, CGN, EVI5L, WDTC1,
JAK1, GSTM2, CDPF1, CRAT, CLEC16A, KRT8, AREG, PPP1R14C, AP1S2, HYCC1, SLC46A3, NEDD4L, PDE6D, GDE1, AMN1, CAPN5, PAG1, ADGRB2, R3HDM4, SCAMP5, MAPRE2, METRN, ZNF547, NUCB2, SBF1,
FZR1, NDUFB10, SCPEP1, DIRAS3, PEG10, MFSD12, RIMS3, AMZ2, LOXL2, RTL8C, EIF4E3, GRK5, TP53INP2, NPHP1, NBEAL1, NXN, CDH15, ZCCHC12, GLCE, ATP6V1E1, ENTPD2, RASD2, CCNYL1, METAP2, LIN7A,
KLC3, CIMAP3, MCRIP1, SYT12, CALM1, TMOD1, FN1, ARHGAP9, SLC4A8, FAM107B, C6orf89, LRP11, TUSC2, ACO1, ATP10D, RFC5, ARMH4, TMEM175, CORO2A, RALGAPA2, MEIS3, HSDL2, REEP6, SEMA4F, SCGB1D1,
OSER1, PGM2L1, IFI6, PRKAR2B, SFTPA2, ATP6V0A1, APLP2, ZNF277, PLXNA2, HPCAL4, HLA-DRA, PPM1J, THEM6, FUCA1, CEMIP2, FAM8A1, RAB39A, PLCL1, ISG15, ABRAXAS1, IGSF8, CKB, PNPLA2, AHCYL2, PLCG2,
DMWD, TC2N, ATP6AP2, PACSIN2, STRIP2, GM2A, ARL15, MSRB1, LARGE1, TTC21A, SNX2, ARRDC4, IL17RD, GCH1, TMEM50B, VGF, CADM4, SYT5, MTRF1L, NBEA, SFR1, NEBL, ZMIZ2

Down-regulated or lower (496):
ABHD14B, ACIN1, ADCY8, ADGRG6, ADI1, ADSL, AGPAT3, AIFM2, AKT1S1, ALDH16A1, ALYREF, ANAPC15, ANK3, ANKMY1, ANKRD40, ANKRD44, ANO1, ANP32A, ANP32B, ANXA3, ARHGAP1, ARID1B, ARRDC2, ATE1, ATIC,
ATN1, ATXN10, ATXN2L, AVEN, AXL, B4GALT2, B4GALT5, BCL2L13, BCL7A, BEGAIN, BID, BLTP3A, BOK, C1QBP, CANX, CAPN2, CAPRIN1, CAPZA1, CARD8, CARM1, CAVIN3, CBFB, CCNA2, CCND1, CCT3,
CCT4, CCT5, CCT6A, CDK4, CDK5R1, CDX2, CENPV, CERS2, CHCHD4, CHD1L, CHRAC1, CHST14, CHST3, CKS1B, CLPB, CMPK1, CMTM3, COPZ1, CPNE2, CPSF2, CRACR2A, CSDE1, CSE1L, CTBP1, CTDNEP1,
CTDSPL2, CTHRC1, CTNNB1, CTPS2, CUEDC1, CYB561, DARS2, DAZAP1, DCPS, DCTD, DDX39B, DDX54, DEK, DELE1, DENND11, DERL2, DHRSX, DIS3L, DLG5, DMTN, DNAAF5, DNAJA1, DNAJC5, DNAJC7, DPEP3,
DPP3, DTX3L, DUS3L, DUSP9, DYRK1A, E2F3, E2F5, ECPAS, EEF1A2, EI24, EIF2S2, EIF4A1, EIF4B, EIF4G1, EIF4G2, EMB, ENOX2, EPC1, ERAP1, ERLIN1, ESD, ESF1, EVA1C, EWSR1, EXOSC10,
EXOSC7, EXOSC8, FAIM, FAM169A, FAM171A1, FAM216A, FAR2, FBXO17, FBXO6, FBXW4, FERMT1, FIZ1, FLOT2, FMC1-LUC7L2, FOSL1, FOXM1, FUCA2, FXN, G6PC3, GAR1, GART, GBE1, GLUL, GOLM1, GPATCH4,
GPD2, GPN1, GRID1, GTF3C3, GTF3C6, HACL2, HDAC7, HDDC2, HDGF, HDHD5, HIGD2A, HMGB1, HMGB2, HMGN1, HMGN2, HNRNPA1, HNRNPD, HNRNPK, HNRNPL, HNRNPR, HNRNPU, HNRNPUL1, HOMER3, HOXB8, HRNR,
HSBP1L1, HSPA9, HSPD1, IARS1, ICOSLG, IFNGR2, IL32, ILF3, INTS14, IPO11, IPO5, IRX4, ISY1-RAB43, ITGBL1, ITPKB, ITPRIPL2, JADE2, KAT2A, KCTD1, KCTD15, KDM2B, KEAP1, KIRREL1, KLK6, KRR1,
LARS1, LDHB, LMNB1, LRFN4, LRIG3, LRRC41, LTAP1, LTBR, MACROH2A2, MAP3K20, MAP3K6, MAP4K4, MAPK13, MARVELD1, MARVELD3, MAZ, MBNL1, MCM3, MCM5, MCM7, MDFI, MED24, MFAP2, MGAT4B, MGST1,
MIS18A, MKX, MLKL, MLLT6, MORF4L1, MPDU1, MPHOSPH10, MRPL11, MRPL3, MRPS18B, MRPS27, MRPS34, MRPS7, MRRF, MSL1, MTBP, MTCH2, MTHFD1, MTHFD1L, MTHFD2, MTIF2, MYO19, MYO1E, MYOF, NAE1,
NAGPA, NAP1L1, NAT10, NCOA3, NCSTN, NDUFA6, NELFCD, NFKB1, NFKBIA, NGRN, NME1, NME4, NMI, NOB1, NOL3, NONO, NPEPL1, NR1D1, NSD1, NSD2, NSMAF, NSMCE4A, NT5C, NTSR1, NUCKS1,
NUDT21, NUP155, NUP54, NUTF2, OAS3, OCIAD1, ODAD2, P2RX5, PA2G4, PAICS, PARN, PARVA, PARVB, PATZ1, PBDC1, PCBD1, PCBP2, PCCB, PCDHB16, PCGF6, PDCD2L, PDCD7, PDCL3, PDE3B, PEMT,
PGAM5, PGAP4, PHF19, PHLDB2, PKN2, PLP2, PMEPA1, PMF1-BGLAP, PNN, POGLUT3, PON2, PPCS, PPP1R9A, PPP4R3A, PPT1, PRDX3, PRG2, PRKAR1B, PRMT1, PRMT5, PRNP, PSMA1, PSMB5, PSMB6, PSMC1,
PSMC3, PSMC5, PSPH, PTGES3, PTPN9, PYGL, PYM1, QSER1, RAB43, RABEP2, RAN, RANBP1, RAP1GAP2, RBBP4, RBM39, RBM8A, RBMX, RCC1L, RCC2, RCN1, RIN3, RNF103-CHMP3, RNPEPL1, RPL7L1, RPN1,
RPS10-NUDT3, RRM1, SACK1H, SARS2, SCARA3, SCRN1, SENP6, SEPHS1, SEPTIN8, SERPINH1, SET, SETD7, SETDB1, SF3A1, SF3A3, SH2D4A, SLC18B1, SLC25A13, SLC25A15, SLC25A24, SLC25A3, SLC29A2, SLC35F2, SLC36A4, SLC38A1,
SLC38A5, SLC39A4, SLC43A3, SLC7A1, SLC9B2, SMAD1, SMAGP, SMARCB1, SMARCC1, SMARCE1, SMG9, SMYD2, SNRPF, SORBS3, SORD, SPCS3, SPINDOC, SPOP, SRC, SRP72, SRPRA, SSBP1, SSRP1, STK39, STRIP1,
SUCLG2, SUMO2, SUPT16H, SYDE1, SYK, TACR1, TBC1D30, TBC1D9B, TCF25, TCHP, TCP1, TFAP4, TFCP2, TFDP1, TFR2, TGFBRAP1, TIMELESS, TIMM44, TLE5, TLK1, TMBIM4, TMEM97, TMPO, TNFRSF10A, TNFRSF18,
TOB2, TOP1MT, TP53, TP73, TPM4, TRAF3, TRAP1, TRIB3, TRIM44, TRIM47, TRIM65, TRIM7, TRIP6, TRMU, TSR1, TTC27, TUBA1B, TUBB, TXNDC15, TXNDC5, TYMS, TYRO3, TYW3, U2AF1, UBE2C,
UBE2J1, UBE2Z, UBQLN2, UBTF, UCK2, UFC1, UGDH, UHRF1, UNG, UNKL, USF2, USP13, VDAC1, VPS52, VSIG10, WDR74, WDR77, WDR82, WSB2, XBP1, XIAP, XPO4, XPOT, XRCC5, YAP1,
YBX3, YDJC, YWHAE, ZBED3, ZBTB1, ZBTB2, ZBTB35, ZC3H12C, ZC3H7B, ZCCHC3, ZFR, ZMYM3, ZMYND11, ZNF282, ZNF384, ZNF428, ZNF644, ZNF710, ZNF74, ZNF777, ZNF783
